Organism: Homo sapiens
Source: Harmonizome dataset NIBR DRUG-seq U2OS MoA Box Gene Expression Profiles
Set type: drug perturbation
Association: gene-drug perturbation associations by differential expression of gene following drug perturbation
Measurement: gene expression by RNA-seq

Increased expression (1):
- VIM (vimentin)

Decreased expression (3):
NOC4L, SNRPB, GAPDH

Set: AW-14-3219_1uM
Dose=1uM, 8-Chloro-5-methyl-11-(piperazin-1-yl)-5H-dibenzo[b,e][1,4]diazepine, Dopamine D2 Agonists;Muscarinic M1 Agonists targeting CHRM1, DRD2 (Novartis, 11186453)
Link: https://pubchem.ncbi.nlm.nih.gov/compound/11186453
